Organism: Homo sapiens
Source: Harmonizome dataset PerturbAtlas Signatures of Differentially Expressed Genes for Gene Perturbations
Set type: gene perturbation
Association: gene-gene perturbation associations by differential expression of gene A following perturbation of gene B
Measurement: gene expression by RNA-seq

Increased expression (32):
- WRNIP1 (WRN helicase interacting protein 1)
- DEPP1 (DEPP autophagy regulator 1)
- HS3ST6 (heparan sulfate-glucosamine 3-sulfotransferase 6)
- TTC28 (tetratricopeptide repeat domain 28)
- KAT6A (lysine acetyltransferase 6A)
- ZNF804A (zinc finger protein 804A)
- HIPK4 (homeodomain interacting protein kinase 4)
- TCP11 (t-complex 11)
- SLC49A3 (solute carrier family 49 member 3)
- ZFYVE16 (zinc finger FYVE-type containing 16)
- COA4 (cytochrome c oxidase assembly factor 4 homolog)
- ADAMTS5 (ADAM metallopeptidase with thrombospondin type 1 motif 5)
- CAPN3 (calpain 3)
- ADGRG5 (adhesion G protein-coupled receptor G5)
- TRMT13 (tRNA methyltransferase 13)
- SAPCD2 (suppressor APC domain containing 2)
- CCDC54 (coiled-coil domain containing 54)
- ACTC1 (actin alpha cardiac muscle 1)
- NDUFB9 (NADH:ubiquinone oxidoreductase subunit B9)
- LYRM2 (LYR motif containing 2)
- TMEM244 (transmembrane protein 244)
- PRR33 (proline rich 33)
- TPRG1 (tumor protein p63 regulated 1)
- ULK2 (unc-51 like autophagy activating kinase 2)
- BCAN (brevican)
- FASTKD1 (FASTK mitochondrial RNA regulator 1)
- HHATL (hedgehog acyltransferase like)
- CCDC43 (coiled-coil domain containing 43)
- RAPGEF3 (Rap guanine nucleotide exchange factor 3)
- KIAA1671 (KIAA1671)
- NOC2L (NOC2 like nucleolar associated transcriptional repressor)
- KRTAP3-2 (keratin associated protein 3-2)

Decreased expression (27):
- HDGFL3 (HDGF like 3)
- SLC19A1 (solute carrier family 19 member 1)
- LMF1 (lipase maturation factor 1)
- C10orf105 (chromosome 10 open reading frame 105)
- ZNF275 (zinc finger protein 275)
- PSMB7 (proteasome 20S subunit beta 7)
- BOLA1 (bolA family member 1)
- SYT7 (synaptotagmin 7)
- TMEM186 (transmembrane protein 186)
- ISLR (immunoglobulin superfamily containing leucine rich repeat)
- DCP2 (decapping mRNA 2)
- C1QTNF1 (C1q and TNF related 1)
- HINT2 (histidine triad nucleotide binding protein 2)
- ADAMTS15 (ADAM metallopeptidase with thrombospondin type 1 motif 15)
- NCOA3 (nuclear receptor coactivator 3)
- GRIK3 (glutamate ionotropic receptor kainate type subunit 3)
- DLD (dihydrolipoamide dehydrogenase)
- SPTB (spectrin beta, erythrocytic)
- VIPR2 (vasoactive intestinal peptide receptor 2)
- EPHA1 (EPH receptor A1)
- KRT40 (keratin 40)
- MYBPHL (myosin binding protein H like)
- RAP1GAP2 (RAP1 GTPase activating protein 2)
- PHGDH (phosphoglycerate dehydrogenase)
- FAM81A (family with sequence similarity 81 member A)
- PPIE (peptidylprolyl isomerase E)
- CCDC154 (coiled-coil domain containing 154)

Gene list: Perturb_15872_KO_SMARCA4_SRP293781
KO perturbation targeting SMARCA4 in rhabdomyosarcoma RH4 cell line cell line (Study accession: SRP293781) (PerturbAtlas)
